Gene set: Differently Ga Skn Fibroblast-Like GSE155766 2
Species: Homo sapiens
Database: Enrichr library RNAseq Automatic GEO Signatures Human
Study: GSE155766
Set type: genes differentially expressed between conditions of a GEO RNA-seq study

Up-regulated or higher (250):
CSRNP1, PHRF1, CIDEB, TBKBP1, MGST1, PIM1, ADORA1, AC005682.6, OSGIN1, WDR74, AKR1C1, B3GNT8, MFNG, NSUN4, HIC2, TNFAIP3, PNRC1, MEPCE, FTH1, CD83, OPRD1, NQO1, SYNC, ARID3A, SOCS3,
GADD45B, ZNF469, ME1, CXCL3, INSIG1, RPSAP48, MYO18A, PGD, HKDC1, KIAA0930, NFKBIA, SMTN, DDIT4L, UNKL, TICAM1, MAFF, PTGS2, BMERB1, LPXN, NYAP1, JARID2, MOGAT3, PPP1R15A, ZNF646, JUN,
DYNC1I1, ATF3, GCNT3, VCP, G6PD, RASGRF2, MAFG, HSPA6, GEM, RP5-864K19.6, ABCB6, THBD, ABCC1, TALDO1, IRF1, FBXW7, VPS37B, SERPINB2, TWIST2, CBR1, FOSB, EGR1, HPCAL1, PTMAP2, RIMBP3,
TLNRD1, PANX2, ADAMTS14, TRIM16, PPP6R1, ARAP3, NFKBIZ, GLA, AHRR, DUSP1, NUAK2, GPM6A, CXCL1, EREG, ALAS1, CLCF1, RP11-443P15.2, NOS1, AKR1B10, TRAPPC2B, ZFP36, EPHB1, ELFN2, GPAT3, MRNIP,
IL1A, KCNAB2, DACT3, FAM219A, TUBA4A, TMEM119, PTGES3P1, CXCL2, AKR1C2, HSPA1A, EIF1B, ZNF628, OPN1SW, CCL20, TGIF1, ANO7, ZC3H12A, JUNB, BEST1, HIPK2, ZBTB17, LIF, CCNL1, FOS, EMC3,
NPPA, NFIL3, HOXB13, BTG2, CBX8, GCLM, FASN, NFKBIE, CREG1, GPR68, DAXX, AKR1B1, OGDH, CITED4, EPHX1, RRAD, FOXQ1, ARL4D, PPIF, CALN1, TRAF3IP2, DLGAP3, BANP, BBC3, GSTM3,
CDKN1A, GPR85, TBXAS1, TSC22D4, POLR2J2, RUSC2, NFKBID, NDUFC2-KCTD14, SQSTM1, ARMC5, MID1IP1, ARL4C, PPP1R15B, ACVR1C, HPS6, PSMB5, CLDN11, PYURF, TXN, ABCA4, FTL, PIR, RP11-1415C14.3, DHRSX, PLK2,
TCF7, RPTOR, IER3, MLLT11, MAP6D1, ANAPC2, CIBAR2, ADAM12, ASPH, SLC47A1, TNFSF9, LST1, CCDC85B, ZDHHC14, KATNB1, USP5, CYP1B1, APCDD1L, FOSL1, PSMD3, PPT2, POLR1H, TNFRSF10D, MAP3K8, CARD9,
ZFP36L1, C10orf90, ZNF395, IER5, SIRT4, B4GALNT1, CEP250, THAP2, EGR3, ALDH3A1, PSD, ZNF746, IER2, FADS1, SINHCAF, SLC25A25, CDK3, IL16, AGFG2, CCL3, H1-2, NOCT, TIPARP, NR4A1, PIM3,
NDP, CD7, SNAI2, EGR2, PRDX1, HLA-L, ZFAND5, ZACN, PIGB, HSPA1B, ZNF747, SRXN1, CDC42EP2, ZBTB5, NSFL1C, CEBPD, NRROS, FHOD1, RCAN1, TNF, KLLN, FKBP4, SECTM1, CARD10, CCDC9

Down-regulated or lower (250):
FSD2 RRM2 ZKSCAN8 TMEM209 NLRP10 ZNF83 CCNB2 TOP2A BCAS3 CBLN3 NCAPG2 LTO1 ASPM ZNF418 SULT1C4 CRACD USF1 KNL1 USP25 C1DP1 TLCD4-RWDD3 POGZ TRAPPC6B DIAPH3 C5orf22
METAP1D DDX60L PIEZO2 ANKRD24 HCG9P5 MASTL SVEP1 MASP2 FCRL2 LEPR SLC22A15 DLGAP5 LENG8 KIAA1958 CUL4B IMPACT TMEM182 TEKTIP1 TRIM66 GPC6 SMIM11 LAMA2 MBL1P MKI67 PLSCR4
SLFN12 SKA3 PDE5A AGBL2 LIG1 GAPDHS CSAD GPR135 RP11-686D22.7 XXBAC-BPG246D15.9 ZNF682 NRBP2 PARP11 CRIM1 SLC30A4 CENPU OGT TSPYL4 RNPC3 DEPDC1 PTPRQ TMEM123 AC016577.1 NEK10 GOLGA8A
STAG3L3 LY75-CD302 WDFY1 BMS1P1 SLC14A2 MOXD1 NRIP2 REPS2 SAMD15 LILRB4 CLEC2D ITGB1P1 MICOS10-NBL1 CLDN18 AMT PRKAB1 BIRC5 LMBRD2 MEST IQGAP3 ZHX1 PSORS1C1 TMEM86B RPL32P3 AFAP1
C6orf120 AC018638.1 SYT15 FAM76B BUB1B ANLN MDH1B C21orf140 CYP7B1 ARHGEF9 ZWILCH E2F5 RNF150 MDM4 AC026348.1 CACNA2D1 DHX35 FOXM1 TMEM80 NOXA1 ALG11 C4orf36 CARD8 LMO7 CADPS
NEK2 EXTL2 MSRB3 TSSK4 PPCDC CENPF SHCBP1 PCGF5 FCGR2A JAK2 STX16 SPDYE1 FAM218A FRY CDH6 CCNE2 RFC3 PIMREG SPIN3 ATAD5 ZNF559-ZNF177 GANC PPP1R12B VPS13A CDK1
GCNT4 MTX3 RBMS2 AHSA2P ECM2 KIF23 TSC22D3 POU5F2 AC074141.1 DYNLT2 ITGAV ANKRD18EP CCR10 TSSK3 PRC1 DUSP8P5 VMA21 NICN1 ZCWPW2 RP11-500M8.7 RP11-835E18.4 COPG2 RP3-382I10.7 TCF19 C18orf54
CD24 LIG4 RSRP1 BUB1 GP1BA FUT1 MCM7 CLYBL SPAST ZNF134 ZNF449 AL022067.1 RTEL1 SAXO6 ABCA9 NBPF11 FAM193B RTKN2 HPS5 NCAPH GOLGA8R TTK TMEM178A IGSF10 PALM2AKAP2
NAALADL2 TRIQK CCNA2 HOXD4 CSPG4P12 H2BC20P KIF15 AMY2B OMD COL12A1 KIFC1 ENPP4 CCDC3 SYCP3 FYCO1 RP5-966M1.6 POLR1HASP GSTCD CNN2 ZNG1C KIF18B PCDHGB1 ZNF767P KIF24 MIF4GD
FAM111A ANXA8 TSLIG2 BRIP1 DMTF1 CEP55 MSH5 NKAPP1 CYP1A2 MYBL1 GOLGA6L10 KHDC4 LHFPL6 SLC7A6OS MED28 ANKRD1 AC013264.1 DDX17 JAM2 RBM45 TRIP13 HMMR RELN CPA4 C8orf44
